Organism: Rattus norvegicus
Source: Enrichr library DrugMatrix
Set type: genes differentially expressed in rat or human cells and tissues after a compound
Resource: https://ntp.niehs.nih.gov/drugmatrix/

Up-regulated or higher (305):
A2m Aadac Abcb11 Abcc2 Acly Acox1 Acsl4 Adi1 Adtrp Auh Agxt2 Ahcy Akr1c14 Aldh6a1 Amacr Ang Apoa1 Apoa2 Apoa5 Apoc1 Arf4 Arf5 As3mt Asgr1 Asgr2
Atp5mc3 Atp5mf Atp5pb Azgp1 Bag3 Bckdhb Bet1 Bri3 Btf3 C13h1orf115 C3 C4bpb C9 Calm2 Ccl6 Ccs Cd63 Cdo1 Cdv3l1 Cela1 Cept1 Ces1e CES5 Cfap20 Cfi
Churc1 Cisd1 Cks1b Cltc Cmbl Cnn3 Commd5 Cpn1 Cpt1a Cr1l Crot Csad Cth Cxcl1 Cxxc5 Cyb5a Cycs Cyp2a2 Cyp2c22 Cyp2c6 Cyp2e1 Cyp2j3 Cyp51 Cyp7a1 Dcxr
Ddc Decr1 Dmgdh Dnajb9 Uox Dpp4 Dpyd Dstn Dusp11 Ebp Ebpl Ece1 Ehhadh Eif2s1 Eif3h Eif4a1 Emc3 Ephx1 Erlin1 Ethe1 Fads1 Fahd1 Fahd2a Fam98a Fbp1
Fbxo9 Fetub Fh Fmo3 Fmo5 Gadd45a Gamt Gchfr Gclm Gdi2 Ggh Gjb1 Gls2 Glul Gnb4 Gne Gnpnat1 Grhpr Grpel1 Gstm1 Gsta3 Gtf2h5 Hacl1 Hadh Hadhb Hao2
Havcr1 Herpud1 Hmgcs1 Hnrnpf Hnrnpk Hnrnpm Hprt1 Hsbp1 Hsd17b2 HSD3B Hsd3b7 Hspa8 Icam1 Idi1 Itih4 Ivns1abp Jade1 Kat2b Kdelr1 Kdelr2 Pnp Klkb1 Kpna3 Lcat Ldhal1
Lgals8 LOC120101643 Lrp11 Ltap1 Lyplal1 Map2k5 Mat2b Mbl1 Mdh2 Minpp1 Mpc1 Mpst Mrpl11 Mrpl32 Mrps30 Msmo1 Mtarc2 Mtss1 Naxd Ndfip1 Ndufa5 Nfe2l2 Nifk Nipsnap1 Nipsnap3a
Nlgn2 Nme1 Nme2 Npc2 Npm1 Nsdhl Nt5e Oaf Osbpl9 Otc P4hb Pah Pbld1 Pcbp1 Pccb Pet100 Pfdn5 Pgcka1 Pgrmc1 Pkp2 Plaat3 Plpbp Plpp5 Pnrc2 Polr2g
Pon2 Ppcs Ppfibp1 Ppp1cb Prdx1 Psma5 Psmc1 Psme1 Ptpn21 Rab5if Rack1 Rbbp7 Rbis Rcl1 Rdh7 Retreg1 Rfk RGD1564906 RGD1565157 Rida Rnase4 Rpl10 Rpl10a Rpl23 Rpl39
Rps20 Rps6 Rpsa Rreb1 Rsl1d1 Sc5d Sdcbp Sdf4 Sds Sec11a Sec11c Sec63 Selenof Selenop Selenow Sephs2 Serpina10 Serpind1 Sfr1 Slc10a1 Slc2a2 Slc37a4 Slc38a3 Slc38a4 Slc40a1
Slco2b1 Smim14 Snrnp25 Snrpel1 Snx5 Sod1 Sorbs1 Spp2 Sqor Srsf11 Srsf5 Stard7 Stat3 Sub1 Sult1a1 SULT1C1 Sult2a1 Syvn1 Tbca Tceal8 Tcp1 Tgfbr1 Tgoln2 Timm10 Tm4sf4
Tmed2 Tmed9 Tmem256 Tmem9b Tpt1 Tram1 Trappc13 Tspan12 Ttn Txn1 Uba2 Ube2b Ubl3 Ufl1 Ugdh Ugp2 Upb1 Use1 Usp18 Usp33 Vdac3 Vegfa Vkorc1 Vps29 Vtn
Washc3 Wfdc2 Zfp110 Zfp260

Down-regulated or lower (295):
Ndufa3, Anapc2, Dnase1l3, Abcc6, Tor1a, Nptxr, Prodh2, Dexi, Rhot1, Cavin3, Srd5a1, Rpl29, Dgat2, Bkgd, Hhex, Dnpep, Uqcc2, Hand1, Dab2ip, Pklr, Cp, Tmpo, Cops9, Ccdc126, C4bpa,
Msrb1, Mogs, Psma4, Apoe, Pon1, Phlda3, Rbpms2, Gc, Ndufb8, Popdc2, Ctsh, Acadvl, Echs1, Atp5mc2, Hrg, Tmem14c, Rpl35a, Cdh17, Cyp3a23-3a1, Steap3, Cideb, Mst1, Pc, Smagp, Etfb,
Mtch2, Scp2, Hp, Gck, Psme2, Copz1, Me1, Sumo3, C1qbp, Slc34a2, Csrp1, Psmd4, Hectd1, Rab17, Agpat2, Erp29, Ghdc, Acp2, Fasn, Tst, Plpp3, Ddx6, Banf1, Kcna2, Sult1e1,
Pecr, Cyp4f6, Osgin1, Prkd3, Avpr1a, Ei24, Notch2, Serpina3n, Marchf6, LOC302085, G0s2, Akr1d1, St3gal6, Slc25a3, Lman1, Hal, Trim27, Pfkfb1, Nudt4, Yipf1, Rps11, Cd74, Coa5, Mvk, Vps51,
Abhd8, Psmb3, Adh1c, Akr1a1, Arhgef19, Sdhb, Iah1, Adipor2, C18h18orf32, Ppp1r3c, Amfr, Rps17, Echdc2, Shmt2, Kctd6, Znrf1, Serpina3m, Idh3g, Tsku, Slc22a18, Pgk1, Depp1, Napa, Dhrs3, Mrps7,
Abtb2, C1qa, Helz2, Cnot8, Pkdcc, Aldh3a2, Rdh16, Bmal1, Tln2, Ces1c, Emc10, Rps19, Fabp7, Slc25a25, Katnbl1, Dio1, Diaph1, Psmb4, Lias, Atp6v0b, Sar1b, Abhd14b, Tubb5, Gstt3, Trappc1,
Rarres2, Cpb2, Serping1, Clu, Adamts1, Sod2, Pts, Insig2, Ndufs7, Wbp2, Pitpnb, Stap2, Abi1, Bsg, Rbp1, Sigmar1, Gk, Zfp36l1, Pfdn1, Pmvk, Tgm2, Mif, Fbxo7, Sptbn1, Pacc1,
Arap1, Slc22a7, Mrps16, Nrep, Creg1, Cisd3, Mgst1, Atp5f1c, Glod5, Med1, Litaf, Pigr, Ephx2, Gckr, G6pc1, Pnrc1, Atp5mc1, Samm50, Rnf10, RT1-Da, Ldha, Rrp7a, Pck1, Proc, Serpina3c,
Khk, Sert1, Tmem205, Tubb4b, Ltbp4, Acsl1, Clcn1, Ftcd, Pgap6, Lage3, Dus1l, Tfrc, LOC685548, Ubl4a, Cd14, Gnb1, Gnmt, Tat, Mpp1, Cxcl12, Rpl6, Prdx4, Cyp2c11, Hspa5, Snx3,
Cib2, Capn15, Nit1, Fam120a, Tmem147, Ctdsp1, Tmem176a, Pxmp4, Atp1b1, LOC100125365, Fabp1, Taldo1, Rps15, Bach1, Cox7b, Eci3, Rexo2, Comt, Gda, Pxmp2, Smpd1, Clpx, Lamp2, Tmem53, Cd302,
Alb, Rab29, Hmga2, Chst10, Gclc, Enpp1, Stac3, Cope, Sdf2l1, Lamtor1, Fgb, Prph, Rpl12, Stmn1, Ndufb5, Uqcrc2, Atp5f1a, Pabir1, Mrpl28, Cyp1a2, Cyp3a18, Serpini2, Lrp1, Serpina11, Hsd17b10,
Mrps24, Canx, Eif5, Sars1, Ugt2b15, Baat, Acads, Gbe1, Mrfap1, Ppp4r3a, Sec23b, Mrps5, Asic3, Cyp2f4, Eef1b2, Retsat, Ybx1, Atp5f1d, Ca3, Mgat3

Gene set: Glimepiride-2500 mg/kg in CMC-Rat-Liver-1d
